Compound: beclometasone
Species: Homo sapiens
Database: DSigDB
Evidence: expression signature from Connectivity Map microarrays

Down in HL60 cells (7):
SERPINB2, CYP1B1, ENPP2, LGR4, CXCL8, CCL2, IL1B

Up in HL60 cells (37):
SAMSN1 DUSP1 FLT3 MT2A TSC22D3 FPR1 ZBTB16 SDC2 AREG RHOH NCF1 MT1X OLAH TMT1A IL13RA1 RPL37A MAFB KLF9 RHOB ADORA3 FGR NCF1C SLA PRKAR2B CCL20
INSR IL1R2 TPST1 PHC2 NFKBIA NCF1B ACSL1 RPS11 PER1 FAM13A VSIG4 FKBP5

Down in MCF7 cells (2):
ABCG1, DIO2

Up in MCF7 cells (2):
DDIT4, MAFB

Down in PC3 cells (1):
IL1B

Up in PC3 cells (12):
- SNAI2 (snail family transcriptional repressor 2)
- TAF9B (TATA-box binding protein associated factor 9b)
- NNMT (nicotinamide N-methyltransferase)
- MT1X (metallothionein 1X)
- MT1H (metallothionein 1H)
- DUSP1 (dual specificity phosphatase 1)
- PER1 (period circadian regulator 1)
- SGPP1 (sphingosine-1-phosphate phosphatase 1)
- NAV2 (neuron navigator 2)
- PLAT (plasminogen activator, tissue type)
- SCNN1A (sodium channel epithelial 1 subunit alpha)
- EFNB2 (ephrin B2)
